LJP009 PC3 24H-vorinostat-10
Homo sapiens, Enrichr library LINCS L1000 Chem Pert

Set type: genes differentially expressed after treatment with a drug or compound
Resource: https://clue.io/

Up-regulated or higher (216):
GATM FOSL2 TEX2 DAPK1 SKIC2 JARID2 MAPKAPK2 CARMIL1 ISG15 SRGN BTG2 ADAMTS5 HMGCS1 NCF2 IL32 PTGDS TUBB2A NR4A1 JUND MAP1LC3B ME1 EPHB2 PEX3 CAP1 FADS3
SERPINE1 CCN1 PEG10 TNFAIP3 MSMO1 CPVL LIPG FOXO4 PTPN1 RAP1GAP AKR1C3 AHCYL1 EDNRB CYBB RCAN1 ADD3 CDKN1C CES1 FYN CA2 AREG BST2 TSPAN7 ELL2 MAGEA3
FGFR4 SNX2 ALDOC ADRB2 H2BC21 STX12 TAF10 AGT CITED2 RRAD DHRS2 RAB11FIP1 CAV2 RAD9A INHBA AKR1B10 MAPRE2 NEAT1 PBXIP1 C2CD2L TNS1 PTGER4 DACH1 TUFT1 ETNK1
NPC2 NEDD9 INSIG1 ADAMTS1 TFRC POLG2 ATP6V1D NR4A3 IL6 NEU1 CD24 HSPB8 SGPP1 WFS1 GLIPR1 SPTSSA BZW2 SC5D TPPP3 BTG1 IFI27 SPON1 UCP2 CD55 EFNB2
SPOCK2 BLVRB MAGEB2 TIPARP NFIL3 NOSIP DNAJC6 HMOX1 H4C8 IDI1 FOSB CSRP1 ATP6V1C1 SERPINI1 LMCD1 MCOLN1 PCMT1 FAM117A CCND3 TNFSF10 SQSTM1 HSPA4L H1-2 STK17A GSDMB
LIMCH1 GNAI1 RNFT2 WIPI1 CREG1 NMT2 CDC42 GATA6 CCL20 CDKN1A SIK1 PTPRG AVPI1 LEPROTL1 HSPA1A KAZN HPS5 THEMIS2 BIRC3 LGMN SLC19A2 FUCA1 IFI44L PTPRD ZFP36
SRSF6 ADGRF5 ADCY9 POP5 DUSP10 OLR1 ACKR3 IFIT1 SGK1 OLFM4 EZR STAT1 LIMA1 HPCAL1 BAMBI TLR4 HBEGF MMP1 ATF3 S100A8 DUSP5 ARL3 MAN2B1 H2BC5 PALLD
GADD45B STOM DNAJB4 CLCN3 TPST2 NDNF PLA2G15 PSAP CLEC3B SPINK2 RHOB ENAH IER3 SSR3 TBX3 TUBB2B BPGM DYRK3 REG3A MAGEA6 DDIT4 ZBTB18 ARHGEF18 G6PD POLR1D
H3C10 CCN2 RAB29 IFI6 KLHL24 ALDOA PLK2 SAT1 EAF2 CYB5R1 OSTM1 H2AC6 MGST3 LBH NCAM1 ATP6V0D1

Down-regulated or lower (154):
BIRC5, ATP9A, PHKA1, HOXB6, HOXB7, IGHM, SCUBE2, HOPX, GBE1, UBE2J1, NME4, SUV39H1, EPCAM, NSD2, SPDEF, CD74, COL8A2, RGCC, UFC1, ADI1, CYP24A1, CDC25A, CBR3, AGR2, SORBS3,
HMGB1, HMGA2, MDK, TLCD3A, P4HTM, NOL3, FST, COL6A1, MAP4K4, ZNF532, IGHD, COL5A2, DPYD, ITGB5, MUC5B, TPBG, PLTP, MYO5C, FOXM1, ESR1, IRAK1, TFDP1, UBE2E3, STAP2, MAP1B,
KRT13, SERPINF1, AQP9, ECPAS, NMI, LMNB2, UBE2C, FEZ2, SMC4, HMGB2, GALNT12, CDK2AP1, HPGD, TGFB1I1, JADE2, SLC2A10, KRT5, RCN1, CCNA2, RAD51AP1, HLA-DPA1, PLK1, BCLAF1, THBS4, ATF5,
FOSL1, GSAP, NETO2, CXCL14, EHF, ARHGDIA, DEK, PIP, PMF1, LTF, KIF20A, ALDH5A1, ITPKB, COL6A2, HOXB2, SPARC, PRPS2, KAT6B, RRM2, AURKB, SLC35F2, COL10A1, LOXL1, ACSL5, CHEK1,
HLA-DRA, TSPAN6, IGL, RDX, TFPI2, PDLIM1, NT5E, RAB25, COL18A1, SERPINH1, MALL, PCBD1, SLC5A3, HMMR, IL1R1, MCM3, PCLAF, MAPK13, ALCAM, MLPH, CCNB2, COCH, CA12, POLE2, PDE4A,
ZWINT, SCRN1, HDGFL3, MCM5, SPRY2, A2M, SPINK5, TRIP13, SLC7A1, AUTS2, NRP1, CTSK, STAG1, JCHAIN, ZEB1, ANXA1, PRNP, APOBEC3B, TYMS, HLA-DRB1, FAIM, ANO1, LMNB1, PLPP2, KEAP1,
NIBAN1, CCL19, SREK1, STEAP3
